Gene set: Erythromycin_HepG2/C3A
Species: Homo sapiens
Database: Harmonizome dataset Tahoe Therapeutics Tahoe 100M Perturbation Atlas
Description: Erythromycin perturbation in HepG2/C3A cell line (Tahoe Therapeutics)
Set type: drug perturbation
Association: gene-drug perturbation associations by differential expression of gene following drug perturbation
Measurement: gene expression by RNA-seq

Increased expression (100):
APOB ERRFI1 SERPINE1 A2M SERPINA1 ELL2 MAML2 SERPINA3 LRMDA DSPP MAP4K4 RALGAPA2 TRIM26 LRRTM4 EGR1 BHLHE40 CFB ITPR2 TNS1 GPAM SORL1 TIMP1 CCNL1 FNDC3B RBM39
TGFBI VCL VPS54 WNK1 SLC2A3 ATP11A PDGFB TRIO BNIP3 EPAS1 MAGI2 ITGA1 KIF5B DNAH17 SAMD4A ARHGAP9 PRAG1 NPAS2 DHRS2 PCBP2 EEF1A1 MBNL3 LAMB1 RUNX1 FHIT
MTUS1 PRICKLE2 DOCK5 SLMAP DOCK4 TF SRSF11 HADHA PLEKHA1 FGA RNASET2 IL4R RPS2 PTBP3 ABCA5 ROCK2 VMP1 EGLN1 PPARD EML4 PELI1 MPZL2 STAU1 SCARB1 AFF4
SOX9 CDK19 HLF SLC2A14 BCL6 LDLRAD4 PLAC8 ATP1A4 WWC1 CTNNB1 TNFAIP3 CHD6 PLA2G2A IL6ST RAI14 NCOR2 KDM1A PTMA RNF24 NEDD9 PGAM4 MALT1 AP2M1 AFDN SLC6A14

Decreased expression (100):
- IGF2 (insulin like growth factor 2)
- HSP90B1 (heat shock protein 90 beta family member 1)
- MT2A (metallothionein 2A)
- AKAP12 (A-kinase anchoring protein 12)
- RPS24 (ribosomal protein S24)
- AHSG (alpha 2-HS glycoprotein)
- RPL11 (ribosomal protein L11)
- RPS8 (ribosomal protein S8)
- HSPA5 (heat shock protein family A (Hsp70) member 5)
- PLCB1 (phospholipase C beta 1)
- PLIN2 (perilipin 2)
- TPT1 (tumor protein, translationally-controlled 1)
- RPLP1 (ribosomal protein lateral stalk subunit P1)
- ENO1 (enolase 1)
- PEG3 (paternally expressed 3)
- RPL12 (ribosomal protein L12)
- RPL35A (ribosomal protein L35a)
- GBE1 (1,4-alpha-glucan branching enzyme 1)
- RPL34 (ribosomal protein L34)
- ITGB1 (integrin subunit beta 1)
- RPL23 (ribosomal protein L23)
- RPLP0 (ribosomal protein lateral stalk subunit P0)
- ZFAND3 (zinc finger AN1-type containing 3)
- ASPH (aspartate beta-hydroxylase)
- FTL (ferritin light chain)
- CP (ceruloplasmin)
- HMGA1 (high mobility group AT-hook 1)
- GPC3 (glypican 3)
- RPS27A (ribosomal protein S27a)
- TXNRD1 (thioredoxin reductase 1)
- LDHA (lactate dehydrogenase A)
- ATXN1 (ataxin 1)
- RPS19 (ribosomal protein S19)
- CANX (calnexin)
- INTS6 (integrator complex subunit 6)
- UBR4 (ubiquitin protein ligase E3 component n-recognin 4)
- SLC38A1 (solute carrier family 38 member 1)
- FN1 (fibronectin 1)
- FAM107B (family with sequence similarity 107 member B)
- RPS16 (ribosomal protein S16)
- ERN1 (endoplasmic reticulum to nucleus signaling 1)
- GFPT1 (glutamine--fructose-6-phosphate transaminase 1)
- RPS5 (ribosomal protein S5)
- RPS13 (ribosomal protein S13)
- RPS6 (ribosomal protein S6)
- GMDS (GDP-mannose 4,6-dehydratase)
- GCLC (glutamate-cysteine ligase catalytic subunit)
- UGDH (UDP-glucose 6-dehydrogenase)
- RPL5 (ribosomal protein L5)
- RPS14 (ribosomal protein S14)
- DLC1 (DLC1 Rho GTPase activating protein)
- RPLP2 (ribosomal protein lateral stalk subunit P2)
- LOC112694756 (uncharaterized LOC112694756)
- SOD2 (superoxide dismutase 2)
- SEC31A (SEC31 homolog A, COPII component)
- ZSWIM6 (zinc finger SWIM-type containing 6)
- WDR45B (WD repeat domain 45B)
- MT1G (metallothionein 1G)
- RPL27A (ribosomal protein L27a)
- RPL26 (ribosomal protein L26)
- VTI1A (vesicle transport through interaction with t-SNAREs 1A)
- PARD3 (par-3 family cell polarity regulator)
- HDLBP (high density lipoprotein binding protein)
- HM13 (histocompatibility minor 13)
- CLTC (clathrin heavy chain)
- RPS21 (ribosomal protein S21)
- RPS20 (ribosomal protein S20)
- MKLN1 (muskelin 1)
- TAX1BP1 (Tax1 binding protein 1)
- DCBLD2 (discoidin, CUB and LCCL domain containing 2)
- RASGRF2 (Ras protein specific guanine nucleotide releasing factor 2)
- RPS10 (ribosomal protein S10)
- MTHFD1L (methylenetetrahydrofolate dehydrogenase (NADP+ dependent) 1 like)
- ANKRD11 (ankyrin repeat domain 11)
- GAPDH (glyceraldehyde-3-phosphate dehydrogenase)
- RACK1 (receptor for activated C kinase 1)
- DDX46 (DEAD-box helicase 46)
- IARS1 (isoleucyl-tRNA synthetase 1)
- TFPI (tissue factor pathway inhibitor)
- KIF21A (kinesin family member 21A)
- MBNL2 (muscleblind like splicing regulator 2)
- OSBPL10 (oxysterol binding protein like 10)
- RPL8 (ribosomal protein L8)
- RPL38 (ribosomal protein L38)
- RPL7 (ribosomal protein L7)
- TOMM20 (translocase of outer mitochondrial membrane 20)
- BIRC6 (baculoviral IAP repeat containing 6)
- PTGES3 (prostaglandin E synthase 3)
- SNX14 (sorting nexin 14)
- AKR1C1 (aldo-keto reductase family 1 member C1)
- TTC3 (tetratricopeptide repeat domain 3)
- PICALM (phosphatidylinositol binding clathrin assembly protein)
- QKI (QKI, KH domain containing RNA binding)
- CDK13 (cyclin dependent kinase 13)
- AGAP1 (ArfGAP with GTPase domain, ankyrin repeat and PH domain 1)
- RPL27 (ribosomal protein L27)
- HOOK2 (hook microtubule tethering protein 2)
- SCD (stearoyl-CoA desaturase)
- RPL9 (ribosomal protein L9)
- EXT1 (exostosin glycosyltransferase 1)
